Organism: Homo sapiens
Source: Harmonizome dataset CMAP Signatures of Differentially Expressed Genes for Small Molecules
Set type: small molecule perturbation
Association: gene-small molecule associations by differential expression of gene following small molecule perturbation
Measurement: gene expression by microarray

Increased expression (99):
- ACAN (aggrecan)
- ADAM28 (ADAM metallopeptidase domain 28)
- ADH1B (alcohol dehydrogenase 1B (class I), beta polypeptide)
- AIF1 (allograft inflammatory factor 1)
- AKR1C2 (aldo-keto reductase family 1 member C2)
- ALDH6A1 (aldehyde dehydrogenase 6 family member A1)
- ALOX5 (arachidonate 5-lipoxygenase)
- ATP2B3 (ATPase plasma membrane Ca2+ transporting 3)
- BAZ1B (bromodomain adjacent to zinc finger domain 1B)
- BTF3P12 (basic transcription factor 3 pseudogene 12)
- BTNL3 (butyrophilin like 3)
- C1QB (complement C1q B chain)
- C5AR1 (complement C5a receptor 1)
- CASP10 (caspase 10)
- CCDC121 (coiled-coil domain containing 121)
- CD52 (CD52 molecule)
- CD86 (CD86 molecule)
- CEACAM1 (CEA cell adhesion molecule 1)
- CEACAM7 (CEA cell adhesion molecule 7)
- CNKSR2 (connector enhancer of kinase suppressor of Ras 2)
- CTAGE1 (cutaneous T cell lymphoma-associated antigen 1)
- DCN (decorin)
- DUSP10 (dual specificity phosphatase 10)
- EDAR (ectodysplasin A receptor)
- ENPP2 (ectonucleotide pyrophosphatase/phosphodiesterase 2)
- EPN1 (epsin 1)
- EPS15L1 (epidermal growth factor receptor pathway substrate 15 like 1)
- ESR2 (estrogen receptor 2)
- FLT4 (fms related receptor tyrosine kinase 4)
- FYB1 (FYN binding protein 1)
- GLI2 (GLI family zinc finger 2)
- GPR85 (G protein-coupled receptor 85)
- GRM8 (glutamate metabotropic receptor 8)
- GUCA2A (guanylate cyclase activator 2A)
- H3C7 (H3 clustered histone 7)
- HAAO (3-hydroxyanthranilate 3,4-dioxygenase)
- HROB (homologous recombination factor with OB-fold)
- HSPA6 (heat shock protein family A (Hsp70) member 6)
- HUWE1 (HECT, UBA and WWE domain containing E3 ubiquitin protein ligase 1)
- IFITM1 (interferon induced transmembrane protein 1)
- IGHM (immunoglobulin heavy constant mu)
- IQCC (IQ motif containing C)
- KCNF1 (potassium voltage-gated channel modifier subfamily F member 1)
- KCNIP1 (potassium voltage-gated channel interacting protein 1)
- KDM5A (lysine demethylase 5A)
- KMO (kynurenine 3-monooxygenase)
- LAMC3 (laminin subunit gamma 3)
- LILRB2 (leukocyte immunoglobulin like receptor B2)
- LYL1 (LYL1 basic helix-loop-helix family member)
- MAG (myelin associated glycoprotein)
- MAGI2 (membrane associated guanylate kinase, WW and PDZ domain containing 2)
- MAPK7 (mitogen-activated protein kinase 7)
- MNDA (myeloid cell nuclear differentiation antigen)
- MRTFA (myocardin related transcription factor A)
- MT1E (metallothionein 1E)
- MT1F (metallothionein 1F)
- MT1M (metallothionein 1M)
- MT1X (metallothionein 1X)
- NNMT (nicotinamide N-methyltransferase)
- NOS1 (nitric oxide synthase 1)
- NTRK2 (neurotrophic receptor tyrosine kinase 2)
- PHOX2A (paired like homeobox 2A)
- PIP5K1A (phosphatidylinositol-4-phosphate 5-kinase type 1 alpha)
- PLXDC1 (plexin domain containing 1)
- PLXNC1 (plexin C1)
- POFUT1 (protein O-fucosyltransferase 1)
- PTHLH (parathyroid hormone like hormone)
- PTPRH (protein tyrosine phosphatase receptor type H)
- RAB11FIP3 (RAB11 family interacting protein 3)
- RAD23B (RAD23 nucleotide excision repair protein B)
- RBPMS (RNA binding protein, mRNA processing factor)
- RIMS3 (regulating synaptic membrane exocytosis 3)
- SAP30 (Sin3A associated protein 30)
- SCGB2A2 (secretoglobin family 2A member 2)
- SIX3 (SIX homeobox 3)
- SLC16A3 (solute carrier family 16 member 3)
- SLC2A9 (solute carrier family 2 member 9)
- SLC30A1 (solute carrier family 30 member 1)
- SPAG8 (sperm associated antigen 8)
- SPRR1A (small proline rich protein 1A)
- SSX1 (SSX family member 1)
- STAT2 (signal transducer and activator of transcription 2)
- STEAP4 (STEAP4 metalloreductase)
- STXBP5L (syntaxin binding protein 5L)
- SULT1B1 (sulfotransferase family 1B member 1)
- TAOK1 (TAO kinase 1)
- TAPBPL (TAP binding protein like)
- TCF15 (transcription factor 15)
- TGFB2 (transforming growth factor beta 2)
- TK2 (thymidine kinase 2)
- TMEM212 (transmembrane protein 212)
- TNS1 (tensin 1)
- TSNAXIP1 (translin associated factor X interacting protein 1)
- VCX2 (variable charge X-linked 2)
- YWHAH-AS1 (YWHAH antisense RNA 1)
- ZHX3 (zinc fingers and homeoboxes 3)
- ZNF334 (zinc finger protein 334)
- ZNF391 (zinc finger protein 391)
- ZNF440 (zinc finger protein 440)

Decreased expression (100):
- PID1 (phosphotyrosine interaction domain containing 1)
- ATPAF2 (ATP synthase mitochondrial F1 complex assembly factor 2)
- AGMAT (agmatinase (putative))
- INCENP (inner centromere protein)
- TXLNG (taxilin gamma)
- NIPSNAP3B (nipsnap homolog 3B)
- SYNGR3 (synaptogyrin 3)
- ZNF480 (zinc finger protein 480)
- GNA13 (G protein subunit alpha 13)
- DBNDD1 (dysbindin domain containing 1)
- ENTPD5 (ectonucleoside triphosphate diphosphohydrolase 5)
- GMPR (guanosine monophosphate reductase)
- MTERF4 (mitochondrial transcription termination factor 4)
- ZNF324 (zinc finger protein 324)
- CA5BP1 (carbonic anhydrase 5B pseudogene 1)
- ADGRB2 (adhesion G protein-coupled receptor B2)
- RSPH14 (radial spoke head 14 homolog)
- PCDHGB5 (protocadherin gamma subfamily B, 5)
- GEMIN8 (gem nuclear organelle associated protein 8)
- ZNF767P (zinc finger family member 767, pseudogene)
- SNX16 (sorting nexin 16)
- CLN6 (CLN6 transmembrane ER protein)
- MPI (mannose phosphate isomerase)
- TARS2 (threonyl-tRNA synthetase 2, mitochondrial)
- CLIC3 (CLIC family member 3)
- MOCS3 (molybdenum cofactor synthesis 3)
- POU3F2 (POU class 3 homeobox 2)
- SLC25A21 (solute carrier family 25 member 21)
- ARHGEF16 (Rho guanine nucleotide exchange factor 16)
- EN1 (engrailed homeobox 1)
- DDX31 (DEAD-box helicase 31)
- ABHD17B (abhydrolase domain containing 17B, depalmitoylase)
- INO80D (INO80 complex subunit D)
- TEP1 (telomerase associated protein 1)
- CCDC85C (coiled-coil domain containing 85C)
- NMB (neuromedin B)
- RIBC2 (RIB43A domain with coiled-coils 2)
- LTC4S (leukotriene C4 synthase)
- FKBP5 (FKBP prolyl isomerase 5)
- ACBD4 (acyl-CoA binding domain containing 4)
- SUZ12P1 (SUZ12 pseudogene 1)
- ENTPD7 (ectonucleoside triphosphate diphosphohydrolase 7)
- TRIM25 (tripartite motif containing 25)
- GAL3ST4 (galactose-3-O-sulfotransferase 4)
- DOC2A (double C2 domain alpha)
- SEC14L2 (SEC14 like lipid binding 2)
- GUSBP3 (GUSB pseudogene 3)
- ARHGAP10 (Rho GTPase activating protein 10)
- FRS2 (fibroblast growth factor receptor substrate 2)
- LMO7 (LIM domain 7)
- MTA2 (metastasis associated 1 family member 2)
- H3C1 (H3 clustered histone 1)
- DDX54 (DEAD-box helicase 54)
- FBXO2 (F-box protein 2)
- POMT2 (protein O-mannosyltransferase 2)
- EFNA3 (ephrin A3)
- ITGA10 (integrin subunit alpha 10)
- CD101 (CD101 molecule)
- NPIPB3 (nuclear pore complex interacting protein family member B3)
- EPHX2 (epoxide hydrolase 2)
- SMARCD3 (SWI/SNF related BAF chromatin remodeling complex subunit D3)
- SLC44A1 (solute carrier family 44 member 1)
- CD82 (CD82 molecule)
- IL17RB (interleukin 17 receptor B)
- ZNF574 (zinc finger protein 574)
- LRRC61 (leucine rich repeat containing 61)
- LIMD2 (LIM domain containing 2)
- HLA-DMA (major histocompatibility complex, class II, DM alpha)
- TBXAS1 (thromboxane A synthase 1)
- CPNE7 (copine 7)
- CBX8 (chromobox 8)
- CLCN6 (Cl-/H+ antiporter 6)
- CES3 (carboxylesterase 3)
- ATG10 (autophagy related 10)
- H1-4 (H1.4 linker histone, cluster member)
- MTMR6 (myotubularin related protein 6)
- BMP15 (bone morphogenetic protein 15)
- VN1R1 (vomeronasal 1 receptor 1)
- SLC68A1 (solute carrier family 68 member 1)
- LIN7B (lin-7 cell polarity scaffold B)
- AAAS (aladin WD repeat nucleoporin)
- TUBA3C (tubulin alpha 3c)
- SH3TC1 (SH3 domain and tetratricopeptide repeats 1)
- ZNF816 (zinc finger protein 816)
- GDAP2 (ganglioside induced differentiation associated protein 2)
- KLK6 (kallikrein related peptidase 6)
- PIM2 (Pim-2 proto-oncogene, serine/threonine kinase)
- CIDEC (cell death inducing DFFA like effector c)
- GINS4 (GINS complex subunit 4)
- IFIT2 (interferon induced protein with tetratricopeptide repeats 2)
- MAGEF1 (MAGE family member F1)
- TPST2 (tyrosylprotein sulfotransferase 2)
- HDAC11 (histone deacetylase 11)
- MMP13 (matrix metallopeptidase 13)
- MRM1 (mitochondrial rRNA methyltransferase 1)
- LYRM9 (LYR motif containing 9)
- KLHL36 (kelch like family member 36)
- TRMU (tRNA mitochondrial 2-thiouridylase)
- H2AC14 (H2A clustered histone 14)
- SRD5A3 (steroid 5 alpha-reductase 3)

Set: labetalol-4473
